GSE200189,GSE200255 0 V 3 COCAINE MOUSE
Mus musculus, Enrichr library RummaGEO DrugPerturbations 2025

Study: GSE200189, GSE200255
Set type: genes differentially expressed after treatment with a drug or compound
Resource: https://rummageo.com/

Up-regulated or higher (7):
- Dnah8 (dynein, axonemal, heavy chain 8)
- Cacng6 (calcium channel, voltage-dependent, gamma subunit 6)
- Magohb (mago homolog B, exon junction complex core component)
- Ifi44l (interferon-induced protein 44 like)
- Tspan11 (tetraspanin 11)
- Aif1 (allograft inflammatory factor 1)
- Glo1 (glyoxalase 1)

Down-regulated or lower (7):
Eps8l1, Poc1a, Ulk4, Rps18, Rab11b, Fam234b, Abhd14a
